Organism: Homo sapiens
Source: Enrichr library MCF7 Perturbations from GEO
Set type: genes differentially expressed in MCF7 cells after a perturbation
Resource: http://www.ncbi.nlm.nih.gov/geo/

Up-regulated or higher (428):
ABAT, ABCE1, ACTG1, ACTN1, ACTN4, ACTR3, ADRM1, AHSA1, AKT1, ANXA2, ANXA7, AP3S1, AQP3, AREG, ARF4, ARF6, ARMCX6, ARPC3, ARPC5L, ATF4, ATP1B1, ATP5F1C, ATP5MG, ATP5MK, AZIN1,
BAG3, BANF1, BASP1, BEX3, BLOC1S2, BMP7, BOLA2, BUB3, BZW1, BZW2, C11ORF48, C19orf53, C1QBP, CALM1, CAP1, CAPN8, CAPNS1, CAPZA1, CAPZB, CBX4, CCDC6, CCDC86, CCND1, CCNH, CCT2,
CCT3, CCT5, CCT6A, CCT7, CCT8, CDH1, CDK2AP1, CEBPB, CERS2, CFL1, CHMP1A, CHSY1, CIAO2B, CKS2, CMC2, CNIH1, CORO1A, CORO1C, CRABP2, CRELD2, CSNK2B, CSRP1, CWC15, CYCS, CYP51A1,
DANCR, DBNDD1, DDX21, DHCR24, DHCR7, DHX15, DIABLO, DKC1, DKK1, DNAJA1, DNAJB11, DSCR8, DUS1L, DUSP4, DUSP5, DYNLL1, DYNLT1, DYNLT3, EDF1, EEF1A2, EID1, EIF2D, EIF3CL, EIF3D, EIF4A1,
EIF4H, EMC6, EMP2, ENOPH1, ERRFI1, ETF1, EZR, F2RL1, F8A1, FADS1, FAU, FLNA, FUT8, G6PD, GARS1, GCH1, GCSHP5, GDI1, GGCT, GLO1, GLRX2, GNB2, GNG5, GNPNAT1, GOLPH3,
GTF3A, GTF3C1, GTF3C6, GYG1, HARS1, HEBP2, HIF1A, HIGD1A, HMGB1, HMGN1, HNRNPAB, HNRNPK, HPCAL1, HSP90AB1, HSPA1A, HSPA1B, HSPA5, HSPE1, HSPH1, HYOU1, ID1, IER2, IER3, IER5, IFRD1,
IMP4, IRF2BPL, IRX3, ISG15, ISOC1, ITGAV, ITGB6, JARID2, JPT1, JUP, KARS1, KCTD13, KIAA1191, KIF5B, KLF10, KPNB1, KRT10, KRT19, KRT8, KRT80, KRT81, KTN1, LASP1, LDHA, LOC100288985,
LOC100509764, LOXL1, LSR, LUZP6, LXN, LYSMD2, MAL2, MAP3K1, MAPK6, MAPRE1, MARCKSL1, MEA1, MED13, MEST, METRNL, MGRN1, MIR1244-3, MIR21, MIR4435-2HG, MLF2, MREG, MRFAP1, MRGBP, MRPL18, MRPL3,
MRPL32, MRPL36, MRPL49, MRPS23, MSMO1, MTHFD2, MYADM, MYH9, MYL12A, MYL12B, MYO1B, NAA20, NAA50, NACA4P, NARS1, NDUFA12, NDUFAB1, NDUFS3, NIPA2, NMD3, NME1, NME7, NOL11, NOLC1, NOP10,
NOP58, NPM1, NPTN, NRAS, NRCAM, NUCLEOLIN, ODC1, OXTR, PA2G4, PALLD, PAPSS1, PAPSS2, PCBP1, PEA15, PEBP1, PEDS1, PEDS1-UBE2V1, PFDN2, PFKP, PFN1, PFN2, PHLDA2, PIAS3, PIM3, PITPNB,
PKM, PLK2, PLOD3, PMEPA1, PNPT1, POLR2G, PPIB, PPIL1, PPM1G, PPME1, PPP1CA, PPP1CC, PPP1R15B, PPP2CA, PPP2CB, PPP4C, PRDX1, PRKAR1A, PRMT1, PRMT6, PSMA4, PSMB3, PSMC5, PSMD12, PSMG3,
PTDSS1, PTGES3, PTMA, PTMAP5, PTP4A1, PTP4A2, PTRH2, R3HDM4, RAB10, RAB31, RAB5IF, RAB6C, RAB8A, RABGGTB, RAC1, RAD23B, RAN, RAP1B, RAP2C, RARS1, RASD1, RBMS1, RCC2, RGS19, RHOD,
RND3, RNF114, RNPS1, ROBO1, RPF2, RPL22L1, RPL7L1, RPP40, RPS26, RPS6KB1, RTN4, RTRAF, S100A10, S100A11, S100A14, S100A16, SACK1H, SBDS, SCD, SDCBP, SEC11A, SEC61B, SEH1L, SELENOS, SELENOW,
SEM1, SEMA3C, SEPHS2, SERINC5, SERPINH1, SET, SF3B4, SF3B6, SFN, SH3BGRL3, SHC1, SHISA2, SKA2, SLC12A2, SLC1A5, SLC25A3, SLC25A32, SLC25A5, SLC39A4, SLC7A5, SLIRP, SMIM15, SMIM26, SNHG1, SNHG6,
SNRPA1, SNRPB, SNRPD3, SNRPF, SOX9, SPTSSA, SQLE, SRM, SRP19, SRSF1, SRSF2, SRSF7, SRXN1, SS18L1, SSB, STAU1, STIP1, STK39, STMN3, SYAP1, SYNGR2, SYTL2, TAX1BP3, TCERG1, TERF2IP,
TFRC, THOC3, TIMCC, TKT, TM4SF1, TMA7, TMEM64, TMT1B, TNFRSF12A, TNFRSF21, TOMM20, TOMM40, TOMM5, TOMM6, TOP1, TPD52L2, TPM1, TRA2B, TRIM28, TRMT112, TSPAN13, TUBB, TUBB3, TUBB4B, TUBB6,
TUBG1, TXNDC5, UBE2C, UBE2E1, UBE2E3, UBE2N, UBE2S, UGDH, UQCRQ, VBP1, VCL, VDAC2, WDR1, WDR45B, WSB2, XPOT, YBX1, YTHDF1, YWHAB, YWHAG, YWHAZ, ZMPSTE24, ZNF410, ZNF511, ZNF593,
ZNF706, ZNG1A, ZYX

Down-regulated or lower (172):
AGR3, ANKRD36B, ANP32B, APOD, ARMCX1, ATOSA, ATOX1, ATP6V0D1, BCAS3, BTG1, C6orf141, CALCOCO1, CCNG1, CCNI, CD24, CD63, CDK5RAP3, CHCHD2, CLDN3, CLN3, CMBL, COX6C, CREB3L4, CST3, CTSA,
CUTA, DCAF6, DHX40, EEF1A1, EEF1A1P9, EEF1G, EEF2, EOLA1, EOLA2, EPB41L4A-AS1, ERBB3, ERP29, EVL, FTH1, FTL, FXYD3, GABARAP, GABARAPL2, GLA, GRN, GSTM3, GTF2IP1, H2AC19, H2AC6, H2AZ1,
H2BC12, H2BC5, H2BC8, H3P6, HACD3, HILPDA, HINT1, HMGB2, HMGN2, HSPA8, HSPB1, IFITM2, ISCU, KLHDC2, KRT18, LSM3, MLPH, MRPL33, MSMB, MT-ATP6, MT-CO1, MT-CO2, MT-CO3, MT-ND2, MT-ND3,
MT-ND4, MUC1, NDUFB11, NDUFB9, NEAT1, NHP2, NME1-NME2, NOP53, PDPR, PIGP, PILRB, PKD1P1, PNRC1, PRDX4, PRR11, PRR15L, PSMA7, PTPRO, RHOBTB3, RNASEK, RPA3, RPL10A, RPL11, RPL12, RPL13,
RPL13A, RPL13AP6, RPL21, RPL23A, RPL27A, RPL3, RPL30, RPL31, RPL32, RPL34, RPL35, RPL36A, RPL37A, RPL39, RPL41, RPL6, RPL7, RPL8, RPL9, RPLP0, RPLP0P6, RPN2, RPS12, RPS13, RPS16,
RPS17, RPS18, RPS2, RPS20, RPS21, RPS23, RPS27, RPS29, RPS3, RPS3A, RPS4X, RPS5, RPS7, S100P, SCUBE2, SGCG, SLC2A10, SLC35E2B, SNHG19, SNRPD2, SPINT2, SRSF5, SSR4, TATDN1, TFF1,
TFF3, TMBIM6, TMEM258, TMSB10, TMSB4X, TOMM7, TPBG, TPT1, TPX2, TSTD1, TUBA1A, TXNIP, UBA52, UBB, UFC1, UQCRH, VAMP8, WASHC2C, WWP1, XBP1, YPEL3, ZFAS1

Set: heregulin GSE57547 mcf7:190
Study: GSE57547
